# Modification Alteration Ebv Gc GSE135176 1

Organism: Homo sapiens
Source: Enrichr library RNAseq Automatic GEO Signatures Human
Set type: genes differentially expressed between conditions of a GEO RNA-seq study

Up-regulated or higher (250):
CPT1A, ABCD3, SELENOI, ARHGEF12, DLG3, FNBP1L, AZIN1, SPTBN1, GNS, DPYSL2, PLEC, TTYH3, RANBP2, TMEM123, SHROOM3, LAMC1, PTPRJ, OAS3, MDM2, ITGAV, PTPN12, FXYD5, PLBD1, MYO10, TM7SF3,
EFR3A, CERS6, ABLIM1, MTDH, APP, PTP4A1, SPINT1, SOX9, PPP1CB, CD9, PLCB4, TWF1, GALNT6, LMO7, LLGL2, ZFP36L2, GLUL, FERMT1, CTDSPL, ABHD2, FKBP9, RAB15, MT-CO1, MORC4, TP53I11,
MYO5B, ZNF664, FGFR2, LRBA, CLINT1, SARAF, TNRC18, EPHB2, GPCPD1, IQGAP1, BCL2L1, MALT1, MYADM, CEMIP2, CPD, DOCK9, ACTR2, PDIA6, NOMO1, TXNDC5, PMEPA1, MMP14, HECTD1, PTBP3, ELF3,
SCARB2, EXT2, ZFR, HIF1A, DPY19L1, GLB1L2, CD164, ATP1B1, NUDT4, SYPL1, TNFRSF21, SAT1, ALDH3A2, LRP5, ADGRA3, ITGA6, LAMA5, SDCBP, GTF2I, BAMBI, ERO1A, ABCC1, LGALS3, STK38L, NECTIN1,
MT-ND5, CMTM4, FAR1, LGMN, GJA1, SPINT2, PIK3C2A, ASAH1, DAG1, SIPA1L1, ITGB5, GALNT1, PLOD3, TANC1, NCKAP1, UTP20, FUCA1, SERINC2, LSR, PIK3R1, SOS1, SEL1L, PLXNB1, ITFG1, AHCYL2,
MT-ND4, PDIA4, NET1, CTSC, YWHAZ, VEGFA, ITM2B, CTSD, SYNE2, CAPRIN1, UBA2, MUC1, MTUS1, ETV5, APLP2, ETFB, CTSB, CANX, HIPK2, CREG1, SORL1, ITGB1, SDC1, KRT19, EIF4G2,
ALDH2, CD46, DENND11, LMBR1, CD24, MARCHF6, SLC44A1, SIPA1L3, GMFB, PDXK, LAMC2, DNAJC10, KREMEN1, PDS5A, NBEAL2, PAPOLA, KIF5B, ACSL1, CTSH, SLK, DDX3X, OSBPL10, TSC22D1, MT-ND4L, TTC3,
SACK1H, GGH, GALNT10, SLC39A6, TMED2, ADAM9, PLS1, CDKN1A, ATP9A, GOLGA4, TMED10, TRAK1, EPCAM, GSTP1, GMDS, AFDN, CEP170B, CMTM6, CTNND1, FAM107B, ZNF146, H1-0, CCND1, DSG2, TGFBR2,
CTSV, JUP, LRPAP1, ATAD2, YAP1, MYOF, TM9SF3, ARFGEF2, TBX3, ZNF614, AMD1, URB1, RAD21, HK2, EML4, ITPRID2, PRSS23, AHR, CHD3, SGPL1, ATP13A3, ECT2, PHLDA1, GDF15, LAMB1,
CDK6, C1GALT1, ERV3-1, ATP11A, JAG1, SEL1L3, ADAM10, ENC1, MMP15, AVL9, PLXNB2, LAMA3, SLC12A7, ZMYM2, BACE2, IVNS1ABP, STT3B, TM9SF2, AGO2, FAT1, FUT8, CTNNB1, ZDHHC20, RHPN2, PCYOX1

Down-regulated or lower (250):
ACAT2, ACTB, ACTG1, AKR1B1, ALYREF, ANXA1, ANXA2, ANXA6, AP2M1, ARHGDIA, ARL6IP4, ARPC1B, ATP5MC2, ATP5MF, ATP5PB, AURKAIP1, BANF1, BIRC5, BTF3, C12orf57, CALD1, CCN1, CCN2, CCNB1, CCT3,
CDC20, CDK4, CFL1, CKB, CKS1B, CLIC1, CLU, COL1A1, COL4A2, COMMD4, COPS6, CORO1C, COTL1, COX4I1, COX5B, COX7B, COX7C, CTB-63M22.1, CUTA, DBN1, DEF8, DHCR24, DRAP1, DYNC2I2, EBNA1BP2,
EBP, EDF1, EEF1A1, EEF1B2, EEF1D, EEF1G, EIF5A, ENO1, FADS2, FAM50A, FAU, FDPS, FKBP10, FTH1, FTL, GPX1, GSTM3, GUK1, H2AZ1, HDGF, HINT1, HMGB2, HMGN2, HSPA1A, HSPE1,
ID3, KIF20A, KIFC3, KRT7, LDHB, LGALS1, MAP1LC3B, MIF, MRPL41, MRPS15, MRPS24, MT-ND1, MTRNR2L1, MTRNR2L12, MTRNR2L6, MTRNR2L8, MYBL2, MYL12A, MYL6, MZT2A, MZT2B, NAA10, NACA, NBEAL1, NDUFA2,
NDUFA8, NDUFB11, NDUFB9, NHP2, NME1, NME2, NPM1, NTMT1, NUDT5, NUTF2, OAZ1, P3H2, PARK7, PDLIM1, PEA15, PFDN2, PFKP, PFN1, PGAM1, PHF19, PLK2, PPIA, PPME1, PQBP1, PRDX1,
PRDX6, PRELID1, PRPS1, PSMA5, PSMA7, PSMB4, PSMB7, PSMC5, PSMD4, PTMS, PTTG1, RAB13, RABL6, RACK1, RANBP1, RBM3, RBM8A, REC8, RHOC, RNASEH2C, RPL10, RPL10A, RPL11, RPL12, RPL13,
RPL13A, RPL15, RPL17, RPL18, RPL18A, RPL19, RPL23, RPL23A, RPL24, RPL26, RPL27, RPL27A, RPL29, RPL3, RPL31, RPL32, RPL34, RPL35, RPL35A, RPL36, RPL36A, RPL37, RPL37A, RPL38, RPL39,
RPL4, RPL41, RPL5, RPL6, RPL7A, RPL8, RPL9P8, RPLP0, RPLP1, RPLP2, RPS10, RPS11, RPS12, RPS13, RPS14, RPS15, RPS15A, RPS16, RPS17, RPS18, RPS2, RPS20, RPS21, RPS23, RPS24,
RPS25, RPS26, RPS27, RPS27A, RPS29, RPS3, RPS4X, RPS6, RPS7, RPS8, RPS9, RPSA, RUVBL1, S100A13, SDHC, SERF2, SHC1, SLC16A3, SMS, SNRPD2, SNRPF, SPDL1, ST6GALNAC6, STMN1, STOML2,
TAGLN, TAGLN2, TCOF1, TK1, TMSB10, TOMM22, TOMM6, TOMM7, TPI1, TRIR, TUBA1B, TUBA1C, TUBA4A, TUBB, TUBB2A, TUBB4B, TXN, TXNRD1, UBA52, UBE2S, UQCRQ, URM1, UROD, VIM, YBX1

Study: GSE135176
